Organism: Homo sapiens
Source: Harmonizome dataset Tahoe Therapeutics Tahoe 100M Perturbation Atlas
Set type: drug perturbation
Association: gene-drug perturbation associations by differential expression of gene following drug perturbation
Measurement: gene expression by RNA-seq

Increased expression (100):
FBF1 FNDC3B GBE1 SLC38A2 DTNA ROBO1 LRMDA SERPINA3 ACSL4 FN1 RBPJ HIVEP2 P4HA1 LRRTM4 MAP4K3 ZNF292 ERO1A SOX5 ARHGAP12 P4HB PDIA3 INSIG2 PHLDA1 MARCKS SLC11A2
CPE EML4 BIRC6 WDR45B MDM2 ZFP36L1 UBA6 PRELID2 ARHGEF12 RTN4 KIF1B HIF1A BNIP3 SEC24A RNF19A NGLY1 STK17A CAMK2N1 HSP90AB1 MAML2 KIAA1217 PLOD2 MAGI2 PGK1 PHLDB2
AHSG TNS1 SCN9A PLEKHA1 ESYT2 HSPD1 BIRC3 GABBR1 NIPBL PLIN2 SRRM1 ATP1B1 KTN1 A1CF MAN1A1 RNF145 TF SLC41A2 HLF LYZ SNTB1 KDM7A HLA-A FGB ATP1A4
CNOT1 APOA2 PTK2 VEGFA SPDYA FAM13A PIAS2 CYB5R3 NBAS LPIN2 SLC38A1 LRRC1 BRWD1 RBM25 ID2 EGLN1 ATP10A CHD7 TIMP1 MYO1B ACSS3 HELZ CANX PTBP3 KIF21A

Decreased expression (100):
DSPP ITGA2 PLCB1 ERRFI1 AKAP12 SPTBN1 TPT1 ITGB1 SVIL SERPINE1 APOB GPC3 IGFBP1 VCL CTSB BCL2L1 FOXP1 SMAD3 NKD1 DHRS2 LOC112694756 MRTFA RPS2 RPL11 CAPZB
RRBP1 LCN2 MYH9 LIMS1 FAM107B EXT1 STAT1 TRIO ANKRD1 ITGAV TNFSF14 RBM39 PTPRN2 RPL38 IGF2 ABTB3 CFB JAK1 DNAH17 SERPINA1 ICAM1 RPLP0 IGF1R RERE MT2A
FRMD5 BCAR3 ANKRD11 FAT1 ARHGEF18 RPS12 EIF3A ZFHX3 NPAS2 GMDS MACF1 BMPR2 LMO7 SERINC1 RPS24 DNAJC1 VMP1 SKI CSGALNACT2 GPAM A2M PITPNC1 PACSIN2 RASA2 TMSB10
RSL1D1 SPATS2L PTCHD4 HPCAL1 TGFBR2 DDX5 PAWR CLTC LPP RALY EEF1A1 KYNU UBC DOCK5 CTNNB1 EIF4G2 GAPDH RPL7 SMYD3 CTNNA1 LMCD1 GNAQ ASAP2 MAPK8 CALM2

Gene set: Carbidopa (monohydrate)_HepG2/C3A
Carbidopa (monohydrate) perturbation in HepG2/C3A cell line (Tahoe Therapeutics)
